# PLK1 druginhibition human GSE46856 sample 1952

Organism: Homo sapiens
Source: Enrichr library Gene Perturbations from GEO
Set type: genes differentially expressed after knockdown, knockout, mutation or overexpression of the named gene
Resource: http://www.ncbi.nlm.nih.gov/geo/

Up-regulated or higher (192):
PIM2, ALDOC, PCBP3, GGA2, WDCP, WDR47, RGS2, KLF2, H2BC11, ARG2, DPYSL3, FLJ43315, KIF3A, ARL6IP6, NEAT1, FSCN1, FKBP7, NXN, RNF41, GCDH, LSS, PABPC5, PIGH, CSRNP2, CDKN2D,
H2AC8, LOC100129550, SOX11, RHEBL1, IL20RB, SLC30A3, ZSWIM6, KCNQ1OT1, CTH, ITPR1, KLHL28, BRD2, NAP1L6P, GADD45A, AKAP8L, COTL1, HYCC1, ANGPTL6, SERTAD1, KBTBD8, DCUN1D2, ENPP5, IRF7, TUBB2A, PPM1J,
DCXR, CCNYL1, SGTB, POLR2A, TRIM36, RNF122, CEP128, NPFF, HSPA1A, TARS3, TSGA10, SEMA4F, A1BG-AS1, TIGAR, FZD9, PAG1, TMEM52, TIGD3, ZNF730, PLAG1, CLCN5, LIMA1, NXF1, ATF7IP2, HSPA12A,
STXBP1, CDCA2, DHDH, PAIP2B, PLCG2, ATP1B2, CARHSP1, RBM14, TMEM81, HSPA1B, TOR1B, TPST2, NANOS1, OCEL1, BAIAP3, RCBTB2, EGR1, FYN, KCTD21, HEXIM1, DGKQ, TUBB3, SLC25A19, RFESD, PDLIM7,
LOC727916, H2AC6, ADCK5, FANCE, TBX19, KHDRBS3, CSRP2, H2BC5, CYP2U1, OTUD7A, ADAMTS17, NT5M, SMPD3, RAB3A, STARD5, SLC6A8, EIF5A2, SP4, IER5, COQ10A, HTR7, JPH1, CCDC112, AMIGO3, MAP3K3,
PLXNA3, DUSP14, MTRES1, MAP1A, ZCCHC24, DACT3, SOCS1, LOC157562, MALAT1, ABHD3, YPEL1, RELL1, HES6, PELI1, MAP3K13, ZNF10, IBA57, EFNB2, CDH15, SIRT4, ARHGAP26, NGFR, VDR, MAPRE2, TENT5C,
ELOVL4, SPATA2L, EAF2, ORC6, BEX5, GUCA1B, BUB1, SIRAL1, CHAC2, ARL6, ABTB3, TPPP, JUN, GLCE, ARMH4, LGMN, DYRK3, TBC1D8, TEP1, CYTH3, H2BC18, TUBE1, ARL4C, H2BC21, GCA,
MEX3B, UXS1, EPPK1, ASNS, CCDC82, SLC60A2, SLC5A3, SNAI3, CHCHD7, SORBS1, NMT2, SERPINI1, MAPKBP1, GLS, BCORL1, TMEM158, GRM2

Down-regulated or lower (408):
TRIL, KCNN4, GEM, ABCC2, ZNF573, ADAM2, PKP1, CCDC51, PLEKHO1, CSGALNACT1, B4GALNT1, NECAB1, RPGRIP1, SYNPO2, ZMYND8, LY6E-DT, ADORA2B, COL4A2, PRR15L, PRRT4, TLR2, LY6G5C, ARHGEF40, EMP1, AMPD2,
PARP12, SALL4, HEXIM2, SCIN, LRFN1, KCNIP3, SLC1A2, DNAJC22, LHX1, RNF208, LRG1, TRIM14, BDKRB2, CACNG6, RIN1, AQP3, HCK, ERP27, PDGFB, PDK2, RGS19, ZNF165, HCAR3, LINGO1, ADAP2,
HOXA6, SPACA4, XYLT2, AFAP1L2, FGD3, RGS22, IPO8, NAV2, TNFAIP2, ARRB1, VAT1L, IFI27, DNAJC7, DTX3L, LXN, KCNH2, MGAT3, ITPKB, PALM3, PBX2, GPR68, SIGLEC15, THBD, HOXC9, PLAAT2,
GNA14, ANKRD2, P2RY6, NCF2, SAMD11, MYEOV, AOX1, DIRC3, S1PR2, C2CD2, OAS1, LRFN2, CMAHP, CST6, LIPH, KRABD3, GDF15, SLC6A9, SLC16A6, ZNF750, CYTOR, SYNDIG1, ANK3, CDH18, PLEK2,
LAD1, FBLIM1, SH3PXD2A, MAB21L4, FST, CHRM1, GRM4, LOC100128320, CYP1A1, BLNK, PLEKHA4, AKR1C3, MALL, CALHM2, SACK1E, SULF1, CAMK2N1, ZBTB4, DKK1, TRIM16L, PKN3, NAT14, CREB3L4, FOXI1, GPR87,
WNT11, LOC100133306, SLITRK6, HLA-DRB4, ADGRB1, AMIGO2, DEPP1, RAI14, SALL2, SUSD3, LMCD1, CAV1, INPP4B, KBTBD11, MESP1, SPOCK1, GTF2IRD1, CYP26A1, HPDL, HSPB8, TMEM105, SPEG, SLC16A14, KCNK5, KCNK2,
IFIT1, TMEM139, AGR3, ADGRG1, KCNJ8, TRIM47, APOBR, RBP7, TMBIM1, CDH26, IFITM1, NRAD1, IL27RA, UGT1A6, ADRA2C, ITGB6, INAVA, CAB39L, GALNT14, STAT6, TMEM229B, CDC42EP1, LPIN3, ACOX2, SGCG,
EDN1, CMPK2, TNS4, FBXO27, LOC284561, RBPMS2, IRX4, NTSR1, TNF, ANXA1, DNM3, GABBR2, IFT140, HOXB9, CMTM3, RHOBTB1, BATF, NR2F1, NLRX1, RERG, NICN1, ZNF469, C1QTNF6, RIPOR3, IRF9,
PLEKHG1, RIN3, MAGED4B, STRA6, EDN2, PABPC1L2B, TRIP6, ZBTB2, ENTPD8, NUDT17, BCAS1, LOC100130111, HMCN1, GJB3, DISC1, CBLN3, AKR1C4, NALF1, ADM, ITGA5, TMEM121, INHBA, LOC388780, F12, RASGRP1,
SYT12, MGP, VGLL1, ABCB7, RPH3AL, GATA2, EVPLL, PIERCE1, CCDC83, OLFML3, AKR1C1, CALML5, PALM, HR, TTBK1, GALNT6, MLKL, PTGER4, JAZF1, EYA2, SLC16A5, VAV3, GASK1B, CC2D2A, CCN5,
ABCB4, IKBKE, HOXB6, SLC6A14, LOC389332, MACROH2A2, ANKRD34A, PDZK1, MIR205HG, KRT15, HOXC4, KAZALD1, LY6S-AS1, ZHX2, ZNF219, PARP9, APCDD1, MX1, ACOT4, COL9A3, LYSMD1, CCR7, UGT1A8, LOXL4, BTC,
HOTAIR, SLC16A3, SIDT1, INTS3, RASSF2, C9orf152, HOXC6, LY6D, YPEL4, IGFBP5, HRCT1, DBNDD2, NTN4, ZNF827, NUPR1, ISG20, PLAC8, CEP41, EPN3, ARHGEF10L, NCKAP5, MRPL23-AS1, ADAMTS18, CLCF1, HCAR1,
AFG1L, TRIB3, TNFSF10, RHOH, SAMD10, RFTN1, MET, PWWP2B, PSCA, LOC100128077, PIGB, SECTM1, PLAC1, ENTPD3, MPPED2, FAIM, TNS3, AHRR, LOC388242, B3GNT3, TAFA5, DOK7, DLX3, TGM1, BEST4,
KCTD15, ROM1, PCP4, DCPH1, RCAN1, SULT2B1, PLAAT3, TYRO3, NECTIN4, LRFN4, GPR39, ORAI2, CAV3, HSH2D, ABCA12, CLIP4, CCDC102A, WNT3, MEX3A, RASL10A, TGFB2, SLITRK4, ELOVL2, MYLK, ANG,
BRME1, NOSTRIN, PARP14, LY6H, DOCK10, MRAS, GPRC5C, FBXO32, RUBCNL, PLEKHA2, TUBBP5, SHC4, SCNN1A, DLK2, HNRNPD, ANKRD35, TXLNB, RAB36, CFAP92, FLJ45248, NAGPA, HOXA7, CASP4, KRT80, BCL3,
LINC02875, PLA2G10, ASCL2, AP1S1, VXN, PHEX, TCEAL1, KRT23, NEIL1, PPT2, DSCAM, FJX1, PRSS27, EGR3, TOMM40L, HLA-DRB5, KCNF1, SEMA3B, CLDN1, HOMER3, CCDC9B, OASL, TGFB3, ZNF618, HOXC8,
ATP6V0A4, MAOA, ZNF444, NOD2, NDST1, ARHGAP36, SPDEF, NMI

Study: GSE46856
